# CPC009 A375 6H-BRD-K56593336-10.0

Organism: Homo sapiens
Source: Enrichr library LINCS L1000 Chem Pert
Set type: genes differentially expressed after treatment with a drug or compound
Resource: https://clue.io/

Up-regulated or higher (30):
ARG1, ASRGL1, BSPRY, CALCRL, CEND1, CEP97, CNGB3, DICER1, DTL, EPS15, ERG, ESR1, FOXC2, HDC, HSP90B1, HSPH1, IDUA, IGHM, ING1, ITGA8, KCNMA1, NREP, PMM2, PPP1R14B, PRKAA2,
PTK2B, SMC1A, TBC1D1, XPNPEP2, ZNF586

Down-regulated or lower (23):
AP1M2, ARPC2, ATN1, ATP8B2, ATXN7L1, BABAM2, BCAT2, CACNB1, CARMIL1, CCDC33, CCDC40, CD3E, CDC14B, CPNE6, CSF1, DNPH1, EYA2, HEXB, HLA-DMA, IL21R, LINC01565, LPGAT1, TNFRSF4
